# 4-hydroxytamoxifen 100 nM GSE26298 mcf7:31

Organism: Homo sapiens
Source: Enrichr library MCF7 Perturbations from GEO
Set type: genes differentially expressed in MCF7 cells after a perturbation
Resource: http://www.ncbi.nlm.nih.gov/geo/

Up-regulated or higher (387):
ABAT, AGR2, AGR3, AHSA1, AKR1C1, AKR1C2, AKR1C3, ALYREF, AMZ2, AP1S1, ARL6IP1, ARMCX6, ARPC3, ATP5F1A, ATP5F1B, ATP5F1C, ATP5MC1, ATP5MC3, ATP5MG, ATP5MJ, ATP5MK, ATP5PB, ATP5PD, ATP5PF, ATP6V1E1,
ATP6V1F, AUP1, AURKA, BAG3, BLVRB, BNIP3, BOD1, BOLA2, BOLA3, BRIP1, BUD23, C14orf119, C1QBP, CA2, CACYBP, CALM2, CBX1, CCNB1, CCNG1, CCT2, CCT3, CCT4, CCT5, CCT7, CCT8,
CDC20, CDIPT, CDK1, CDK4, CDK7, CDKN3, CEP15, CETN2, CHCHD1, CHCHD3, CIAO2A, CIAO2B, CKS1B, CKS2, CMC2, CNIH1, COX4I1, COX5B, COX6B1, COX7A2, COX8A, CUTA, CXXC5, CYC1, CYP1A1,
DAD1, DCTPP1, DDX39A, DHX15, DHX40, DLGAP5, DNAJA1, DYNLL1, EBPL, ECHS1, ECI1, EDF1, EEF1B2, EEF1D, EEF1G, EFNA1, EIF3D, EIF3G, EIF3I, EIF3K, EIF4A1, EIF4A3, EIF4G2, EIF6, ELOC,
EMC4, ENOPH1, EPB41L4A-AS1, ERH, ERP29, ETFA, FAM50A, FAU, FBL, FTH1, FTL, FUCA2, GAS5, GCSHP5, GDI2, GET1, GGCT, GLO1, GLRX5, GMNN, GNG10, GNPNAT1, GPX4, GSTO1, GTF3A,
H2AZ1, H4C3, HARS1, HAT1, HDAC1, HDGF, HES1, HIF1A, HINT1, HLA-DRB1, HLA-DRB5, HMGB1, HMGB2, HMGN3, HNRNPA1, HNRNPA2B1, HNRNPAB, HNRNPC, HSD17B10, HSPA8, HSPD1, HSPE1, IER3, IER5, ILF2,
IMP3, IMPDH2, INTS2, IRAK1, IRX3, ISCU, ISG15, ISOC1, JPT1, KARS1, KIAA1191, KPNA2, KRT19, LAMTOR4, LDHA, LGALS1, LOC100129361, LOC100506847, LSM7, MAD2L1, MDH1, METTL23, MGST1, MICOS10, MIF,
MMADHC, MPLKIP, MRFAP1, MRPL14, MRPL18, MRPL22, MRPL3, MRPS23, MRPS24, MT2A, MTCH2, MTHFD1, MTPN, MYC, MZT2A, NAA20, NACA, NAE1, NAP1L1, NBPF10, NBPF11, NBPF15, NDUFA1, NDUFA12, NDUFA3,
NDUFA8, NDUFB9, NDUFS3, NDUFS5, NEDD8, NGRN, NHP2, NIT2, NME1, NME1-NME2, NOL11, NOP10, NOP58, NPM1, NRAS, NUP107, OCIAD2, ODC1, OLA1, OST4, PAICS, PARK7, PCLAF, PCNA, PFDN2,
PFN2, PGK1, PHB1, PHB2, PLK2, PNN, PODXL, POLR2G, POLR2J, POP7, PPA1, PPIB, PPM1D, PPP1CC, PRC1, PRDX1, PRDX6, PRR11, PSMA1, PSMA7, PSMB1, PSMB3, PSMB4, PSMB5, PSMB6,
PSMB7, PSMC1, PSMC3, PSMC5, PSMC6, PSMD14, PSMD2, PSMD4, PSMD8, PSMG1, PTGES3, PTGR1, PTMAP5, PTRH2, PTTG1, RAB5IF, RACGAP1, RAD23B, RAD51C, RAN, RANBP1, RAP2C, RASGRP1, RCC2, RNASEH2A,
RPL11, RPL13A, RPL14, RPL17, RPL24, RPL29, RPL3, RPL35, RPL35A, RPL36, RPL36A, RPL4, RPL7A, RPL7L1, RPL8, RPL9, RPLP0P6, RPS13, RPS15, RPS26, RPS27L, RPS3, RPS5, RPS7, RPS9,
RPSA, RRM2, RTRAF, SCRIB, SEC11A, SEC13, SEC31B, SEC61G, SELENOS, SEM1, SETD1B, SF3B5, SFN, SLC25A3, SLC25A5, SLC25A6, SLC7A5, SLIRP, SMIM26, SNHG1, SNHG19, SNHG6, SNRNP25, SNRPB, SNRPC,
SNRPD2, SNRPD3, SNRPE, SNRPF, SNRPG, SOD1, SPCS2P4, SRSF1, SSB, SSR2, STARD3NL, STRA13, STUB1, SULF2, TALDO1, TBCA, TBCB, THOC3, TKT, TMEM14A, TMEM14B, TMEM14C, TMEM205, TMEM258, TMEM64,
TOMM6, TOMM7, TPD52L1, TPI1, TPM1, TRIM16, TRMT112, TRMT5, TUBA1B, TUBA1C, TUBB, TUBB3, TUBB4B, TUBD1, TXN, TXNRD1, UBE2C, UBE2S, UFC1, UFD1, UGT1A10, UGT1A4, UQCRC2, UQCRFS1, UQCRH,
UQCRQ, UTP18, UXT, VDAC2, VDAC3, VMP1, VPS25, YTHDF1, YWHAG, ZNF146, ZNG1A, ZWINT

Down-regulated or lower (213):
ACSL3, ACTB, ACTG1, APP, AQP3, ARPC2, ATOSA, ATP1B1, ATP5F1E, ATP6AP1, ATP6V0D1, B2M, BAMBI, BASP1, BPIFA1, BPIFB1, BST2, BTG1, C3, CAP1, CAPNS1, CCND1, CD164, CD24, CD55,
CD63, CD9, CDH1, CDK2AP1, CEACAM5, CEACAM6, CERS2, CFB, CLU, COX6C, CRABP2, CSDE1, CSTA, CSTB, CTBP2, CTSA, CYB561, CYP1B1, DDB1, DHRS3, DKK1, DSP, EEF1A1, EEF1A1P9, EEF1A2,
EEF2, EEIG2, EIF5, EPAS1, EPCAM, FBP1, FOS, FTH1P5, GABARAP, GABBR2, GATA3, GLB1, GNAS, GPRC5A, GRN, H2AC19, H2BC21, H3-3B, H3P6, HLA-A, HLA-B, HLA-C, HLA-E, HLA-F, HLA-G,
HLA-J, HSP90AA1, HSP90AB1, HSPB1, HUWE1, ID1, IER2, IFI27, IFI6, IFIT3, IFITM1, IFITM2, IFITM3, IGFBP2, IGFBP3, IGFBP5, ITGAV, ITM2B, KRT18, KRT8, LCN2, LDOC1, LGALS3, LGALS3BP, LOC100507328,
LXN, MAL2, MALL, MARCKS, MDK, MIR1244-3, MIR22HG, MT-ATP6, MT-CO2, MT-ND2, MT-ND3, MT-ND4, MUC1, MYL12A, MYL12B, MYL6, MYOF, NCOA3, NEDD9, NFKBIA, NFKBIZ, NMD3, NQO1, NTN4, NUCKS1,
P4HB, PABPC1, PABPC3, PAPSS2, PCBP1, PDLIM1, PERP, PFN1, PHACTR2, PIK3R1, PIM3, PNRC1, PPDPF, PPIC, PPP3CA, PPT1, PRKAR1A, PRR13, PSAP, PSME1, PTTG1IP, RAC1, RAP1B, RASD1, REEP5,
RPL13AP6, RPL23A, RPL27, RPL28, RPL30, RPL37A, RPL39, RPL41, RPLP0, RPN2, RPS11, RPS18, RPS20, RPS27, RPS29, S100A11, S100A16, S100A9, S100P, SAT1, SCCPDH, SCUBE2, SDC4, SDCBP, SEMA3C,
SERINC5, SERPINA3, SH3BGRL, SHISA5, SLC12A2, SLC35A1, SLC39A6, ST3GAL5, SYT1, TAX1BP3, TFF1, TIMP3, TM9SF2, TMBIM4, TMBIM6, TMC4, TMEM59, TMSB4X, TNFRSF12A, TNFRSF21, TOB1, TP53INP1, TPT1, TTC3, TXNIP,
UBB, UBC, UBE2L6, UCP2, USP11, VAMP8, WFDC21P, YWHAB, ZDHHC7, ZFAS1, ZFP36L2, ZG16B, ZNF217

Study: GSE26298
